Organism: Homo sapiens
Source: Enrichr library Table Mining of CRISPR Studies
Set type: hits from tables of published CRISPR screens

Genes (421):
AADAT, AATF, ABCA2, ABCC1, ABCD3, ABT1, ACACB, ACP5, ACVR1B, AEBP2, AFF2, AGAP3, AGFG1, AKR7A3, ALDH1A2, ALOX12P2, AMOT, APBA1, APBB3, ARHGAP42, ARHGAP9, ARHGDIB, ARRB1, ATG9B, ATP1A3,
ATP1A4, ATP8B4, AURKC, B4GALNT1, BACE2, BEGAIN, BMP1, BNIP3, BOC, BRSK2, BST1, C17orf107, C1orf226, C2CD2, CA11, CA6, CAMKK1, CASTOR1, CCDC146, CCDC3, CCDC7, CCL2, CCNG2, CCNL2, CCP110,
CCR1, CCR6, CCR7, CCRL2, CD1A, CD22, CD33, CD96, CDHR2, CDKN1A, CEP112, CERCAM, CFDP1, CFTR, CH25H, CHCHD10, CHDH, CHN2, CHST10, CILK1, CLCN4, CLDN5, CLIP2, CLMB, CLSTN3,
CMYA5, COBLL1, COL26A1, COL6A2, COLQ, COQ6, CPE, CRH, CRIP2, CROCC, CST3, CTU1, CUTC, CXCL9, CXCR3, CYP2C18, CYP2D7, CYP7B1, D2HGDH, DAXX, DBP, DENND3, DEPDC7, DGCR2, DGKG,
DHDH, DIRAS1, DNM2, DOCK9, DRC4, DTX1, DTX3, DUS3L, DUSP5P1, DYNLT3, EBF4, EDA, EFNA5, EGFL7, ENTPD1, EPHB1, ESR1, ESRG, ESRP1, ETNK2, ETV7, EVA1A, EXT1, FAM110B, FAM110C,
FAM124B, FAM167A, FBXO41, FBXO44, FBXO48, FES, FIGNL2, FILIP1L, FKBP1AP1, FNTB, FOXJ1, FOXJ2, FRAS1, FRAT2, FSTL1, FSTL4, FURIN, G0S2, G2E3, GAD1, GAL3ST4, GALNT9, GBP7, GDF11, GIPC2,
GLUD2, GNA14, GNAZ, GNB5, GNRHR, GOLGA8B, GPATCH11, GPR34, GPRASP2, GRINA, GTF2H3, GUCA1A, H1-4, HCN2, HDAC10, HDX, HECTD4, HECW2, HERC2P9, HES1, HID1, HIVEP2, HK3, HLF, HSPG2,
HTT, HYDIN, IFI30, IFIH1, IFIT5, IGLON5, IKZF2, IL23R, IL31, IL6, INAFM1, INSRR, IRAK3, IRF2BP1, ISL2, ITGA2, ITGAX, KANK3, KCNC3, KCNH2, KCNH3, KDM2B, KDM4D, KHDRBS3, KIRREL1,
KLF8, LAIR1, LAMA5, LDLRAD2, LETM2, LGALS9, LGMN, LINC01550, LINC02908, LIPG, LMTK3, LRRFIP1, LZTS2, MADD, MAML3, MAP3K6, MAP3K8, MAPK12, MATK, MBL1P, MCTP1, MED10, MEX3A, MGAT1, MIDEAS,
MIR210HG, MIR635, MITF, MKRN1, MNMIP1, MPZL3, MRPL55, MSL1, MTERF4, MTRNR2L2, MTRNR2L9, MTSS1, MYH7, MYO3B, MYO9B, NAA80, NACC1, NDOR1, NEGR1, NFAT5, NGEF, NLRC3, NTNG1, NUDT10, NYNRIN,
OCSTAMP, ODAD1, OGDHL, OLAH, OPCML, OSCAR, OSCP1, P2RY14, P3H3, PABIR1, PARD6B, PARP10, PDCD1LG2, PDE3A, PEX5L, PGP, PHLPP1, PHYHD1, PIGY, PIK3CG, PIP5K1C, PLA2G4B, PLCH2, PLEKHA6, PLIN2,
PLIN4, PNMA5, POLR1A, POMT2, PPFIA4, PPP1R2B, PRKG2, PRODH, PROS1, PRR29, PTPN1, PTPRB, QKI, RAB34, RAB3D, RAD9B, RALGDS, RAPGEF3, RASAL2, REEP1, RETREG1, REV1, REV3L, RGL4, RGS14,
RGS17, RGS9, RHD, RHPN2, RIPK4, ROR1, RP9P, RPL23, RPL38, RPL39, RPS10P7, RPS29, RTN4RL2, RUFY4, S100A1, S100PBP, S1PR3, SACK1E, SART1, SAT2, SCAMP4, SCAMP5, SCARF1, SEMA3C, SENP2,
SERPINA1, SERPING1, SFN, SHISA2, SHISA8, SIGLEC1, SIGLEC12, SLC47A1, SLC4A4, SLC5A10, SLC5A3, SLC66A2, SLC6A17, SLC7A8, SMAGP, SMYD2, SNTA1, SNX2, SPIB, SPOCD1, SPSB1, SQSTM1, SSC4D, SSH1, SSTR3,
ST3GAL2, STK35, STOX1, STPG1, STUM, SYT17, TANGO6, TBC1D10C, TBL1XR1, TBXA2R, TET1, TEX14, TFPI, TIE1, TIMP4, TJP2, TLN2, TMEM120B, TMEM243, TMEM278, TMEM37, TMEM45B, TMEM51, TMEM63C, TMPRSS13,
TNFRSF19, TNS1, TP73, TPH1, TPRN, TPT1, TRADD, TRAF3IP2, TRPM2, TSHZ2, TSPAN9, TSSK2, TTC7A, TTLL11, TTN, TUBG2, UACA, UBQLNL, UCN, UNC5C, UQCRB, USP12, UVSSA, VAV1, VPS13D,
VPS26B, VSIG4, WASH7P, WASHC5, WDFY3, WDR31, WNT8B, XIRP1, XKRX, XRN1, YBX2, YJU2, ZNF217, ZNF384, ZNF425, ZNF488, ZNF496, ZNF583, ZNF784, ZUP1, ZYG11B

Gene set: Supplemental, PMC4654807 (Tablesupplemental)
Study: PMC4654807
